# Robust Partitioning Microrna Downstream GSE140367 1

Organism: Homo sapiens
Source: Enrichr library RNAseq Automatic GEO Signatures Human
Set type: genes differentially expressed between conditions of a GEO RNA-seq study

Up-regulated or higher (250):
SLC25A10, SOWAHA, FAM216A, MAFA, NR2F6, EIF3D, PCGF6, SERTAD3, FIS1, RP11-153M3.1, MRPL2, BOLA2B, NSUN5, KIF5C, ITPA, ZCCHC12, CXXC4, NT5C, LMNA, ARC, TMEM41A, SLC25A26, RUSC1, TMOD1, AKR1A1,
VDAC1, ALDOC, KRT8, EXOSC5, LMTK3, CCDC33, PEX5, RGS14, RHBDD3, ZBTB7B, CBX8, TXNRD2, TMEM160, BOP1, ICAM4, IFITM2, RP11-216L13.17, FBXO46, MRM1, SSBP4, CH507-9B2.5, ZNF785, MDH2, TRIT1, ARPC1B,
NR4A1, GTPBP6, MTFP1, TMEM141, YPEL3, DEPP1, CRISPLD2, NUDT16L1, TMEM205, MMP13, PDLIM7, CDIPT, QPCTL, MIER2, CCR4, NDRG1, RP11-834C11.12, RCOR2, PIM2, TMEM161A, IRF3, LASP1NB, ANTKMT, NEFL, HSPB8,
PPFIA3, JUP, VKORC1, METTL17, MIEF2, GCNA, S100A11, CHURC1-FNTB, FAAP20, FTL, DLL3, TMEM120A, TRAPPC6A, COQ10A, TMEM191B, GAMT, HTRA2, SYNGR3, ATP5F1D, MED11, C11orf68, BCL2L1, VASN, BHLHE40, ZNF513,
PRDX2, PPP2R1A, YIF1B, MFSD12, UCHL3, UPP1, PNRC1, TNFSF12, YBX3, FDXR, DNAJB2, HSPA6, ANGPT2, GFPT1, SLC39A1, CPT1C, AMFR, BTG3, SMPD1, MTRNR2L1, SLC25A39, ADGRF4, GCDH, NRBP1, PAXX,
ZDHHC18, CYC1, EPPK1, SNAPC5, MGAT1, MTMR14, DRG2, ARID3A, FXR2, TBC1D25, NDUFV1, AURKB, HMG20B, PDCD2L, MIIP, AAMP, RNF11, MKNK2, LDHAP4, CELF5, MAP2K3, CKS1B, SIGIRR, NTS, RABAC1,
ALKBH7, ANXA11, PEDS1, RANBP3, AKIRIN2, TSC22D3, CCT7, CA2, PPT2, CENPV, AHCY, FRAT2, UROD, TFEB, GALE, SEC61A2, DLK2, CCDC200, ACOX1, ANXA6, TAF10, YPEL5, EFNA3, CDC34, CHRNB1,
TMEM245, ZYX, ADSL, TRABD, SNAP47, CNN2, CCDC50, ATIC, TST, SMDT1, EBP, HAGH, FAM185BP, IMP4, TUBA4A, TEF, SPAG4, IRGQ, VPS51, RTKN, MTCH1, VPS33B, MCRIP2P1, TASP1, LACTB,
JMJD6, VAX2, LSM4, TNIP1, OCEL1, GET4, PPP1R15B, THOP1, PPM1K, BTG2, DPP3, CERS5, ITPKC, PYGB, DHRS13, EMC8, BAG3, FPGS, CKS1BP3, SYTL5, LONRF1, POMGNT1, ACADS, TMUB1, ST6GALNAC6,
PINK1, EIF2B3, DUSP1, TMEM256, KRT18, LRRC61, UXT, ZMAT3, RHOB, PRPS1, RASL10A, MRPL10, OPA3, MYADM, PLOD1, PSAP, NGFR, MCRIP2, CDCA4, MAPKAPK2, ARF5, SLC25A19, SEMA6B, RHBDD2, PTGES2

Down-regulated or lower (250):
ABCB10P4, AC023283.1, ACADL, ADAM21, ADAMTS8, ADRA2A, AFF3, AKAP11, ANKRD34B, ANKRD42, ANKRD44, ANKRD6, ANO2, ARK2C, ARMC3, ASXL3, ATF5, ATP7A, B3GLCT, BACE2, BMP2K, BTBD8, BTNL9, C22orf46P, C3orf70,
CA12, CAMK4, CD1D, CD44, CDH22, CDO1, CFAP44, CFAP97, CHD5, CLCC1, CLDN1, CLGN, CNOT6, CNRIP1, COBLL1, COL21A1, COL25A1, CPED1, CREB1, CYBB, CYBRD1, CYP2J2, CYP4V2, DAAM1, DAB2,
DCK, DCLK1, DDAH1, DGKG, DISP3, DPP4, DSE, DTX3L, EBF2, EDNRA, EGFR, ELAVL2, ELOVL2, EMB, EMILIN2, ENPP3, ENTREP1, EPB41L2, ERMAP, FAM120A, FAM184B, FAM217B, FBN1, FERMT1, FLT1,
FMNL3, FNBP1L, FOXO3, FOXQ1, FST, GABBR2, GALNT14, GALNT3, GJB2, GLB1L2, GNAO1, GPM6B, GPRASP1, GPSM2, GRIK3, GSTO2, GUCY1A1, GUCY1B1, HAS3, HECTD2, HECW2, HIPK3, HLA-DMB, HOXA13, IGSF10,
IL12RB2, IL20RA, IQGAP2, ISM1, ITGA2, ITGA8, JAG1, KCNA2, KCNA3, KCNC1, KCND3, KCNK13, KCNMA1, KCTD12, KIF6, KLF13, KLHL42, KLHL8, KMT2E, LAMP3, LCLAT1, LCOR, LEPR, LGI2, LGR5,
LIFR, LNPEP, LNPK, LPL, LRRC23, LRRCC1, LRRN3, LYPD6, MAML2, MAMLD1, MAN1A2P1, MATN2, MBNL3, MCF2, MCTP1, MYLK, MYO5C, NEBL, NEMP2, NETO2, NFYA, NMI, NMNAT2, NPIPA5, NPTX2,
NRIP1, NT5E, NTRK2, NXPH2, OAS3, OCRL, OGFRL1, OLFM1, OSBPL10, OSBPL8, OSMR, OTULINL, PAG1, PALS1, PAQR9, PCDH9, PCDHA10, PCDHA11, PCDHGB5, PCDHGB7, PCGF5, PDK4, PGBD5, PGM5, PIEZO2,
PIP5K1B, PLCB1, PLXNA4, PMP22, POGLUT3, PPIP5K2, PREX2, PRKAR2B, PRKD1, PRUNE2, PTPRB, PTPRG, PTPRZ1, PVRIG, PYGO1, RAB27B, RAB3GAP2, RAB6C-AS1, RAD18, RBL1, RBM43, RP2, RUNX2, RYR2, SCARA3,
SCRN3, SEPTIN3, SLC16A9, SLC1A2, SLC30A4, SLC37A3, SLC41A2, SLC44A5, SLC6A11, SLC6A17, SLFN13, SLIT2, SMAD9, SNAP25, SPOCK1, SPTLC2, SSX2IP, ST8SIA6, STAT4, STEAP1, SYT14, TAB3, TCAIM, TCHH, TEX15,
THRB, TMCC3, TMEM171, TMSB15A, TMTC2, TMX3, TNFRSF19, TRIM9, TRPS1, TUBA8, VAMP3, XK, YTHDC2, ZBTB41, ZDHHC14, ZFYVE16, ZKSCAN1, ZMYND11, ZNF117, ZNF148, ZNF260, ZNF605, ZNF793, ZNF827, ZSCAN26

Study: GSE140367
